# CIC (DataSet_03_054)

Organism: Homo sapiens
Source: KnockTF
Method: differential expression after knockdown or knockout of a transcription factor or cofactor; direction is not given

Most changed genes, in the source's order (500):
ETV4, ETV5, GPR3, ETV1, SPRY4, ZNF532, EPHA7, AMBN, CAPN6, PCDHB11, SFRP2, SHC3, SCARNA3, PCDHB12, ZNF486, DDR2, BMP2, PCDHB13, PLXDC2, SLIT2, MIR548AA1, PCDHB16, ZNF804A, EFHC2, RGS7BP,
PA2G4P4, ZNF141, DUSP6, SOX3, MARVELD2, PCDH9, DSEL, ULK2, HCG11, FOSL1, VEGFC, ENPP2, KRTAP19-2, EPHA2, PCDHB2, TPD52L1, STC1, MFSD2A, MIR548I1, MNS1, ARSL, PCDHB14, SPRR2A, MIR548T, SYT11,
NDST4, FMOD, MIR200C, MIR4253, MIR146B, ENPEP, DUSP4, POU6F2, CHSY3, RHEBL1, HULC, STXBP5L, KRTAP10-5, PCDHB15, FLRT3, KRTAP19-6, LOC153910, VTRNA1-2, UNC5C, MIR605, ZNF544, ERBB4, GBP3, GK3, PLBD1,
ACTR3BP2, ADAP2, LPAR6, EBF1, LGR5, HOXA1, CBR3, MRPL42P5, ISL1, MIR1258, MAMDC2, FNDC1, DUSP5, ZNF492, BNC1, IGFBPL1, OLIG2, PCDHB19P, HEMGN, PCDHB8, DRC11, MIR4318, MIR33B, RNF180, KRT74,
MIR101-1, ZNF300P1, MIR516A1, SUMO1P3, ESPNP, GH1, SNAR-F, SLED1, ZNF552, MIR320B1, CCL1, KRT19, MIR539, PRAME, TREML4, RRAS, TRAM1L1, PCDHB7, S1PR1, LRRC26, MIR345, MGST1, MIR3664, STAR, CHRDL1,
LRTOMT, ZNF735, LRRC4C, MYD88, OCM2, MIR2116, GPM6B, C8orf48, ZNF711, MRPL52, MIR599, NAP1L3, STK32B, MIR4255, FOS, SCARNA23, MT1H, APOC1, CXCL16, CXorf58, ZNF835, HNRNPA1L2, MIR892A, WFDC11, DAPK1,
MIR518D, LOC729080, PCDHB9, TEX13A, MMP13, OIT3, MIR575, BTBD3, MIR30E, HMGN5, TEX12, ZNF69, ANKRD30A, RHOD, IL18, HOXB3, PRR16, ACSL5, SP100, GALNT13, SNAR-G2, S100A16, TFAP2E, ZNF836, KRTAP10-10,
SNAR-H, MRPL50, COLEC12, TMED10P1, MIR874, KLHDC1, TEX101, POU4F3, LOC440173, RNF135, MIR4266, ZNF219, CERKL, QNG1, GPR87, RANGRF, HSBP1L1, MIR548A1, EDIL3, TIGD7, BAX, AMZ2P1, MAPK13, MIR4280, CADPS2,
HSD17B11, IRX4, TSSK3, CXCL14, GPRIN3, TRIM4, PITPNM3, UBASH3B, C20orf96, BCL2L15, GREM1, TBCCD1, MIR129-2, MIR3941, DLX5, GYPC, SYBU, NXF4, PRAMEF11, PCDHB3, MTRNR2L10, TP53AIP1, HP, MAF, MIR548A3,
CCND1, UBE2Q2P1, LPL, HPCAL4, KRTAP19-5, LYZL6, MIR642A, WDR93, MIR891A, TMOD1, MIR548K, MIR218-1, MIR765, GARRE1, TLL1, SPATA24, ZNF430, MAFK, EIF5AL1, MAF1, OSTN, MIR598, FZD4, LOC641367, LOC729603,
MIR376A1, DPYSL4, TMEM132B, ANGPT1, SELL, ANXA3, ALPK3, SH2D2A, SUGT1P1, TDRD5, MIR3649, MIR520A, SLFN12, FOXRED1, DPRX, GPR39, PDYN, MMP16, MPZL2, TCEAL7, LOC100132077, FITM2, HSF2BP, SYT14, EFEMP1,
GUCA2B, SOX4, LINC02901, PCDHB6, ZNF705G, KRTAP19-4, EPHA3, LOXL4, MIR320C2, BEND5, CDRT15L2, BIK, SNAR-G1, CES1P2, MIR188, MIR2355, TCL1B, TMEM81, DMRTA1, MIR3165, EDN1, DMRT2, TOX, MIR523, DUSP26,
UPRT, PABIR2, TEAD2, GOLT1A, LHX4, CALML5, MIR7-2, TRAPPC9, SIGLEC8, FBXO46, PDE12, MIR491, TP73, BLCAP, PTGES, CPEB2, YY2, CALB2, LOC100129046, ZNF260, ANXA1, KRT9, UAP1L1, BDNF, POU3F3,
CDC25A, MIR1276, SVIP, VTCN1, MCHR2, MT1B, UPK2, CRLS1, GPCPD1, MIR3621, TIGD1, LDAF1, TOMM20L, PLAC8L1, RPL13AP3, LOX, ZNF615, MIR3942, DLX2, MIR548I2, MT1F, RLN2, SKIL, CRABP1, LYVE1,
PRAMEF12, COG7, L1CAM, CLVS2, RPE, PODN, XCL1, MIRLET7D, FN1, KATNAL2, RPS26P11, DMKN, LOC644189, TMT1A, SCAMP5, ZNF534, MIR620, DPY19L3, CNN2, GTPBP3, PDZRN4, DGAT2L6, KRTAP15-1, MIR3685, MEGF10,
KRTAP9-8, APEX2, C12orf57, MIR449A, HOTAIR, MIR125B2, IRAK1, GPX1, KDR, REEP2, HS3ST6, PEX6, EFCAB3, ZNF737, SEC14L3, MAP2, PCNA-AS1, DSTNP2, TLR1, MAP3K15, PDCL3, MIRLET7G, C17orf75, C1QTNF1, MIR218-2,
KLHL31, NKAIN2, CHAT, ACOT1, FGL2, TPM2, GPC5, LRRFIP1, CXXC1P1, MIR4268, TLX3, DSTN, SPIN1, SIK1, KHK, FGFBP3, ALLC, CD28, EYA4, IQCK, LOC646903, KRTAP13-4, ADCK2, ZNF420, MIR2117,
CABLES2, RSPH6A, MFAP2, ROM1, MIR654, EBF4, HSD17B13, BBS10, APCDD1, KLHL32, CCNA1, ARMC3, CNPY1, LOC441455, HTRA3, LOXL1, MIR888, C6orf132, CFAP20DC, MYC, CCL21, GP5, RPP14, MIR548H2, KRTAP23-1,
FMNL2, JRKL, DISC2, GOLM1, LYPD6, MIR4254, ZNF560, PDZD9, R3HDM1, HYLS1, WWC3, ELF4, MDFI, MIR421, HOXB8, MIR149, DYDC2, RBBP9, SNRK, SNX4, FH, RRAGB, MIR15B, MIR3158-1, EYA1,
ABAT, TIMM17B, TM4SF4, PI15, MIR1298, NEUROD4, GSTM3, PER2, NRXN2, DTX3L, MRAP, LRRC58, LOC441666, HMGB3, SBDSP1, AREG, CCNE2, WDR87, PGBD4, EVI5L, RUFY3, ESRRA, ACTMAP, GGT6, NXF3
